CPC004 PC3 6H-amoxapine-10.0
Homo sapiens, Enrichr library LINCS L1000 Chem Pert

Set type: genes differentially expressed after treatment with a drug or compound
Resource: https://clue.io/

Up-regulated or higher (12):
- APOBR (apolipoprotein B receptor)
- APOC4 (apolipoprotein C4)
- BET1 (Bet1 golgi vesicular membrane trafficking protein)
- BRCA2 (BRCA2 DNA repair associated)
- C5 (complement C5)
- CCR9 (C-C motif chemokine receptor 9)
- CREB1 (cAMP responsive element binding protein 1)
- CYP4A11 (cytochrome P450 family 4 subfamily A member 11)
- DIAPH1 (diaphanous related formin 1)
- KLHL27 (kelch like family member 27)
- PLA2G2E (phospholipase A2 group IIE)
- WASHC3 (WASH complex subunit 3)

Down-regulated or lower (11):
- ADRB3 (adrenoceptor beta 3)
- ASS1 (argininosuccinate synthase 1)
- EID1 (EP300 interacting inhibitor of differentiation 1)
- HSPG2 (heparan sulfate proteoglycan 2)
- LEPR (leptin receptor)
- MELK (maternal embryonic leucine zipper kinase)
- NR4A3 (nuclear receptor subfamily 4 group A member 3)
- TALDO1 (transaldolase 1)
- TANC2 (tetratricopeptide repeat, ankyrin repeat and coiled-coil containing 2)
- TEAD3 (TEA domain transcription factor 3)
- VGLL4 (vestigial like family member 4)
